Cdyl2 Mir124 Nf-Kb Stat3-Dependent GSE150319 1
Homo sapiens, Enrichr library RNAseq Automatic GEO Signatures Human

Study: GSE150319
Set type: genes differentially expressed between conditions of a GEO RNA-seq study

Up-regulated or higher (250):
DBNDD2, OPTN, CLNS1A, GNPDA1, FLNB, USP10, CHST11, RAB11FIP5, YWHAH, EDEM1, OGFOD1, SEC24D, NRBP1, CD276, ABR, FTL, ODC1, ARF6, SQSTM1, IL1B, EPAS1, TLCD3A, HRH1, PDIA4, ACBD3,
CCDC6, UHRF1, BCL9L, DERL1, HIBADH, RNF169, TCEA1, ZNF384, KLF13, RAP2B, SLC6A6, CHPT1, SERPINB2, MYPN, LRRC59, LCP1, ZFP36L1, CDC42EP2, EI24, NT5DC2, RTN4, SPRING1, NRP1, UAP1, CMTM3,
RAI14, USF2, ZNF710, PLEKHB2, SLC7A2, INHBA, ZSWIM6, RIT1, MROH1, STRIP2, BASP1, TM4SF19, GFPT1, TSPAN14, R3HDM4, INPP5A, ANXA5, LUZP1, UBE2D2, TUBB6, PIP4K2A, YRDC, AGFG1, AMD1, MICALL1,
SPRY4, TERF2IP, ERLIN1, GLO1, YWHAG, SERINC3, ARHGDIA, ANK2, SPRYD3, TUBA1C, YARS1, TFAP2C, SEC23B, RAB1A, TMED9, ATP2A2, EGFR, SUMO3, HNRNPK, FLCN, LIF, MZT1, DYNC1H1, UPP1, PSMG1,
RPL10A, HOMER2, SRGN, HIVEP1, RBMS1, TCF3, DNAJC5, SSR3, HIPK2, NGRN, CDYL2, SRPRA, KHSRP, CORO1C, CCND2, ARHGAP1, CDYL, ITPRIP, SERBP1, CHSY1, TAOK1, TMPPE, PROSER2, FTH1, ADISSP,
EHD1, LMNB1, GPRC5A, SOCS3, WDR5, BET1L, EIF4G1, EVC, IFFO2, GALE, NTN4, KIF1C, SIGMAR1, RPS4X, TMBIM1, ITPR3, TMEM164, DVL3, H2AX, DUSP5, UBE2C, FLG, BCL7A, SEMA3C, PPIL1,
CBX6, NELFCD, UPF1, RPL7L1, STAT3, H3-3B, AAR2, ZNF335, DVL1, NOG, LHFPL2, DFFA, FRMD6, YKT6, STXBP3, AOX1, TNRC6C, CARNMT1, SNAI2, S100A16, CDR2L, BAG3, OGDH, PIP5K1A, COPG1,
MALL, SIPA1L3, TMCC3, SMARCA4, ANLN, ZBED4, PPP1R18, CGAS, ATXN2, UGCG, LMLN, TUBA1A, IDE, SRF, NAGS, SET, TUBA4A, SINHCAF, ACAD11, TRAM2, PODXL, SAMD4B, PVR, MMP1, ATP6V0B,
USP12, AP2B1, PRRC2B, RNF44, ESM1, KCTD10, RP11-368J21.3, MPRIP, CHMP1B, SMURF2, EPHB2, CD68, EIF6, TNC, TACC1, LSM14B, S100A6, SNRNP27, BOD1, TGFA, CAPZA1, EPHA2, GADD45B, TRIB1, PER2,
HIF1A, KANK2, TOM1L2, PYGL, FADD, ABCA1, UBC, CELF1, REEP5, NOTCH2, GOLT1B, SCCPDH, KIF3B, POLDIP3, TUBB, SMURF1, PLOD2, RABGAP1, KIF1B, NUMB, EFR3B, SAT1, UXS1, TTLL12, NR1D2

Down-regulated or lower (250):
BICC1 LTV1 PAWR PGM2 IFT81 SCO1 NLK NLRP10 CSPG4P10 RAB12 ATP9A IL7R IFNGR2 PCDH7 SEMA7A ZNF708 TMC6 KLHDC4 SLCO4C1 CST4 CD9 NFE2L3 LTB HNMT PLOD1
HSPA6 RCSD1 OAZ1 SDC4 ITM2B ITGAV PTX3 LIMD2 LYPD6 CYP1A1 MYLK VPS37B CDC50A IFIT2 ROR1 MLLT3 FGFR4 FANCC IGFBP4 CILK1 DCLK1 BAMBI SLIT2 CADM4 SORT1
NDUFC2 H1-4 GSN SEMA3A PTPN11 CD44 FREM2 CAP2 CLIC5 ZNF426 PCDHB2 ADAP1 BTN2A2 FBXO38 EDIL3 SLC25A24 C5orf15 ANTXR1 GCH1 NSMCE4A ACTG1 IFIT3 OAS2 PDZD2 GRN
VGLL3 GALNT16 SCARA3 ZFP36L2 CTSV BNIP3L HEXD DNAH3 CLIP4 CRIM1 STC2 ICAM1 RIGI EGR1 GSTM4 SLC7A11 H1-2 FST DHX40 OASL APLP1 LIPA CTSD PARP14 ZNF266
IKBKE LAMA2 ALDH5A1 POU2F3 KISS1 TLCD5 CLU CCNG1 VXN MATN2 GOLGA2P7 FGF1 ENPP1 CD83 NUAK2 KATNBL1 ACSS3 PLEKHA4 CBX3 RCAN1 MMP9 VSIR PRLR ADGRG6 DHX58
NALCN SYTL1 ITGB4 NEO1 CTSL SKP2 LAMP1 RNASET2 OCRL NNT CAVIN2 QSOX1 ARL4A XPA H2AC18 B4GAT1 CMTR1 PLXNB2 AFAP1 BIRC3 CD46 RBAK TENT5A IL6 ALDH7A1
TANC1 ITM2C BMS1P2 PPME1 ZNF510 NSUN2 TTC17 E2F5 ANAPC4 TTC13 IGFBP6 SPARC PHTF1 IFNL1 RNF19A ZNF24 TPM2 TAB2 CNN2 SPIDR MOXD1 GLB1 EFR3A PNMA8A BACH2
EXT2 NFKB2 FUBP1 IFIT1 GBP2 ADAMTS12 PGAM1 CRIP2 THBS1 PIK3R3 USP15 H2AC13 HERC5 ARL15 BBC3 B3GLCT ANXA11 ANKRD33B HEXA AC013461.1 ARAP2 TSPAN15 ADD3 GATB BCAM
DNAJA3 DCLRE1A DKK1 NFKBIA ARL4C VMP1 CCN2 RGL2 WASHC5 ZNF569 NECTIN2 COA1 APOL6 CFP P3H2 IL27RA KRR1 LANCL1 GPR176 GMFG OTUD1 OSBPL3 NSMCE2 ITGB2 PTGER4
SLC44A1 TMEM65 HMGN3 SMAP2 LRP1 PCDHB16 TMC8 MAMDC2 TLN2 CXCL8 TXNIP HIP1R PBXIP1 PRCP FSTL1 CCL4L2 FN1 COL8A1 HLTF ANKRD1 RBBP7 INO80C CFB STAT1 SLC35E2B
